# CPC017 MCF7 6H-gr 144053 trihydrochloride-10.0

Organism: Homo sapiens
Source: Enrichr library LINCS L1000 Chem Pert
Set type: genes differentially expressed after treatment with a drug or compound
Resource: https://clue.io/

Up-regulated or higher (20):
ABR, ACOX1, APMAP, ARHGAP11A, ASAP2, ATP6V0A1, BRD3OS, CCDC30, DECR2, DHRS12, FGFR4, GM2A, GP9, IL13RA1, IL22RA1, KIAA0753, NCAPD2, NPR1, PRDM16, RPL28

Down-regulated or lower (14):
ADM, APOC4, ASGR2, ATXN7L1, BAIAP2, BNC2, BRCA2, CAMLG, CBFA2T2, CGGBP1, EHD1, ERAP1, NAXD, OGFOD3
